# PIK3R4

Organism: Homo sapiens
Source: Harmonizome dataset CM4AI KOLF21J CRISPRi Gene Perturbation Atlas
Set type: gene perturbation
Association: gene-gene perturbation associations by differential expression of gene A following perturbation of gene B
Measurement: gene expression by RNA-seq

phosphoinositide-3-kinase, regulatory subunit 4.  (NCBI Entrez Gene Database, 30849)

Increased expression (227):
TAS2R5, FABP1, CD160, GLUD2, NDST4, PCDHB1, FOXA2, SLC35G5, CNTNAP2, NCF1, TBX15, KLRK1, SLC26A1, ZSCAN5B, GJA9, SIX6, FOXQ1, HMGCLL1, PDE6A, PDE6C, CSRP3, SLC5A7, FGD2, FAM180A, TNFSF14,
MRPL53, TCAF2, HAS1, ADAMTSL5, TPSD1, BSX, NLRP10, RGPD1, KCNIP3, PSCA, CELA1, TNIP3, SPINT3, MYOM3, OR2AG1, GJB5, SIGLEC7, TNC, ASB12, TUBB8, SLC30A2, ADH1A, CTNNB1, C19orf67, OR6A2,
SRARP, FOXN4, TAF9B, APOBEC3G, SMPX, PAPOLB, MYL10, IMPG2, KHDC1L, TAF1L, SDR16C5, MLN, KRT86, SIM1, H3C14, PEAK3, CATSPERZ, BNIP5, PLPP4, CFAP119, MYOCOS, SMIM41, DDC, PCDHGA9, TUBA4B,
DLK1, CD79A, GOLGA6L4, CLIP4, BBS5, CLDN5, LTBP2, POMC, TBX21, MDFIC2, USH1G, ULBP3, OVOL3, ZNF776, ACE2, COX8C, FRK, TAS1R1, TIMD4, OOSP1, CCR8, PRR18, LZTS2, SLAMF6, ACR,
NPIPA8, C2orf66, PYHIN1, CTSS, SOSTDC1, IBSP, FCN3, C9orf57, UBXN10, LIMS1, PSORS1C1, LHX3, CD27, CSDC2, POTEF, GH2, RIBC1, CHRM1, SLC25A31, NT5C1B, SPHKAP, MORC1, CDHR5, S100Z, KLF4,
KLHL1, WFDC1, SLC6A17, LCT, C2CD4A, TCEA3, RASGRP3, EREG, CHI3L2, PLEKHS1, P2RX3, FOXP2, KCNV1, VAX2, DEFB135, ZBED6, NWD1, GAD1, FNDC1, DRC7, SLC22A6, SLC22A9, CHRNB3, GYS2, VCX,
BTG4, GALR3, GOLGA8K, SULT6B1, TAS2R13, IL2RA, B3GNT8, OXT, RNASE9, SOST, ANXA2R, ABLIM3, KIAA0825, DUOXA1, GPR150, SYTL5, SLC34A1, CCDC70, TEX36, SDSL, MNX1, DCST2, SPINT4, C22orf31, PASD1,
POPDC2, LANCL3, TMPRSS15, NKAIN1, DCC, CCDC183, MYO15A, PCSK1, CDH6, IGF2BP3, THAP3, HLCS, CTNND1, FYCO1, SENP2, RFX4, LGR5, TRDMT1, RPL6, NPAS2, VAMP3, ZBTB8B, BPGM, PORCN, PTPRF,
CNIH4, CEP112, GPR162, ZMAT3, ACAD11, FCHO2, CER1, GNMT, GDF11, EQTN, ABCD3, ARFIP1, ADCY8, C19orf73, ERN1, CEP85L, ZMAT1, PSIP1, CYP51A1, FGFBP3, PAWR, POLR3D, TANC1, MAP3K11, RBM17,
LTV1, DRAM1

Decreased expression (102):
- TNFAIP3 (TNF alpha induced protein 3)
- FCGBP (Fc gamma binding protein)
- SAP25 (Sin3A associated protein 25)
- PARP15 (poly(ADP-ribose) polymerase family member 15)
- CCDC74A (coiled-coil domain containing 74A)
- TRPM2 (transient receptor potential cation channel subfamily M member 2)
- SYBU (syntabulin)
- SLC46A1 (solute carrier family 46 member 1)
- ECM2 (extracellular matrix protein 2)
- C4orf51 (chromosome 4 open reading frame 51)
- NOTO (notochord homeobox)
- GGN (gametogenetin)
- AADACL3 (arylacetamide deacetylase like 3)
- SGCG (sarcoglycan gamma)
- TRPV4 (transient receptor potential cation channel subfamily V member 4)
- LYNX1 (Ly6/neurotoxin 1)
- SNPH (syntaphilin)
- TDRD5 (tudor domain containing 5)
- SLC39A4 (solute carrier family 39 member 4)
- LILRB3 (leukocyte immunoglobulin like receptor B3)
- CORT (cortistatin)
- TMC8 (transmembrane channel like 8)
- CYP27B1 (cytochrome P450 family 27 subfamily B member 1)
- MYL5 (myosin light chain 5)
- RORA (RAR related orphan receptor A)
- CFAP141 (cilia and flagella associated protein 141)
- ZAN (zonadhesin)
- FKBP14 (FKBP prolyl isomerase 14)
- GLB1L2 (galactosidase beta 1 like 2)
- FCRLB (Fc receptor like B)
- TRPC7 (transient receptor potential cation channel subfamily C member 7)
- RPL7L1 (ribosomal protein L7 like 1)
- SLC22A8 (solute carrier family 22 member 8)
- MEPE (matrix extracellular phosphoglycoprotein)
- ARHGAP40 (Rho GTPase activating protein 40)
- SPATA9 (spermatogenesis associated 9)
- CCDC32 (coiled-coil domain containing 32)
- SLC22A24 (solute carrier family 22 member 24)
- APOB (apolipoprotein B)
- SEH1L (SEH1 like nucleoporin)
- RNF207 (ring finger protein 207)
- MZB1 (marginal zone B and B1 cell specific protein)
- S100A14 (S100 calcium binding protein A14)
- KTI12 (KTI12 chromatin associated homolog)
- ANKRD18B (ankyrin repeat domain 18B)
- PGBD2 (piggyBac transposable element derived 2)
- G2E3 (G2/M-phase specific E3 ubiquitin protein ligase)
- BUB1B-PAK6 (BUB1B-PAK6 readthrough)
- ALS2 (alsin Rho guanine nucleotide exchange factor ALS2)
- GSTM2 (glutathione S-transferase mu 2)
- DTL (denticleless E3 ubiquitin protein ligase adapter)
- LRRC37A (leucine rich repeat containing 37A)
- UQCRQ (ubiquinol-cytochrome c reductase complex III subunit VII)
- PIK3R4 (phosphoinositide-3-kinase regulatory subunit 4)
- TGFA (transforming growth factor alpha)
- CNIH3 (cornichon family AMPA receptor auxiliary protein 3)
- ROCK1 (Rho associated coiled-coil containing protein kinase 1)
- DVL2 (dishevelled segment polarity protein 2)
- CARD11 (caspase recruitment domain family member 11)
- SLC1A3 (solute carrier family 1 member 3)
- ME3 (malic enzyme 3)
- PLK4 (polo like kinase 4)
- IL1RAPL2 (interleukin 1 receptor accessory protein like 2)
- KRT19 (keratin 19)
- ZNF213 (zinc finger protein 213)
- CMTM7 (CKLF like MARVEL transmembrane domain containing 7)
- ASB13 (ankyrin repeat and SOCS box containing 13)
- ASXL3 (ASXL transcriptional regulator 3)
- RHOXF1 (Rhox homeobox family member 1)
- C22orf39 (chromosome 22 open reading frame 39)
- F13A1 (coagulation factor XIII A chain)
- SP140 (SP140 nuclear body protein)
- SWI5 (SWI5 homologous recombination repair protein)
- BRAF (B-Raf proto-oncogene, serine/threonine kinase)
- MNAT1 (MNAT1 component of CDK activating kinase)
- CDIPT (CDP-diacylglycerol--inositol 3-phosphatidyltransferase)
- ZSWIM9 (zinc finger SWIM-type containing 9)
- CDC16 (cell division cycle 16)
- SIK1 (salt inducible kinase 1)
- SMPDL3A (sphingomyelin phosphodiesterase acid like 3A)
- EVI2B (ecotropic viral integration site 2B)
- MEDAG (mesenteric estrogen dependent adipogenesis)
- WDR19 (WD repeat domain 19)
- IL15RA (interleukin 15 receptor subunit alpha)
- ROR1 (ROR family WNT receptor 1)
- PFDN2 (prefoldin subunit 2)
- RNF175 (ring finger protein 175)
- ASGR1 (asialoglycoprotein receptor 1)
- KCNQ5 (potassium voltage-gated channel subfamily Q member 5)
- NR2F6 (nuclear receptor subfamily 2 group F member 6)
- TSPAN6 (tetraspanin 6)
- CCDC80 (coiled-coil domain containing 80)
- C1orf50 (chromosome 1 open reading frame 50)
- USP3 (ubiquitin specific peptidase 3)
- PPARGC1A (PPARG coactivator 1 alpha)
- B3GAT3 (beta-1,3-glucuronyltransferase 3)
- HSBP1 (heat shock factor binding protein 1)
- SGTA (small glutamine rich tetratricopeptide repeat co-chaperone alpha)
- KCTD8 (potassium channel tetramerization domain containing 8)
- ARPC4 (actin related protein 2/3 complex subunit 4)
- ZNF628 (zinc finger protein 628)
- GFPT2 (glutamine--fructose-6-phosphate transaminase 2)
